# WAY 316606

Organism: Homo sapiens
Source: Harmonizome dataset DeepCoverMOA Drug Mechanisms of Action
Set type: drug perturbation
Association: gene-small molecule associations by differential expression of gene following small molecule perturbation
Measurement: protein expression by mass spectrometry

High expression (100):
SEMG2, SEMG1, SLC6A17, BBS9, CELSR3, CYP1A1, AZGP1, TSPAN3, PIP, PTCD2, NEK4, CRIM1, PRDM16, PLEKHJ1, IKZF5, DHRSX, CCDC15, KMT2B, MYH4, BNIP2, APOLTP, PITX1, ACTBL2, MID1IP1, ADGRF1,
ZNF449, SEMA6B, GRAMD2B, APPL2, SPATA13, PER2, RPE, XTBD1, HAS3, CCDC167, MBOAT2, SNCA, ITGA6, CDC26, UBR7, SUPT7L, IRAG1, RBPJL, H2AZ1, GINS3, THAP9, DGCR2, DHFR, ZMYM6, ZNF711,
NDE1, CBX7, HIVEP1, ZNRF2, POLG, H3-3A, TFPI, INPP5J, WDR90, BDH2, CTHRC1, SLX4, TSPYL2, APOB, SHC4, LZTS1, FAM171B, B2M, NCOA4, HMGB1, ANAPC2, CLSTN3, KLHL15, MLPH, CCDC170,
CENPN, LTBP1, LTBP3, COL11A1, EDEM3, TMEM40, F2RL1, ZNF611, MREG, METTL6, ACD, TMEM263, MEX3A, GPBP1L1, NEK2, HGH1, PPP2CA, STEAP2, DDAH2, FAM20C, CACNA2D2, ZFAND2A, ANAPC16, CD63, CKS2

Low expression (100):
TMEM41B, CALD1, BAIAP2, ZRSR2, NPHP1, NAAA, METAP1D, FGFR4, TMC4, ANK2, ADAM22, CNTNAP3, WASHC3, BAK1, LINGO1, RNF130, SULF2, ADSS1, ABCA7, CLK1, ZNF142, PEMT, MON1A, NMNAT3, FOXO1,
KIAA1210, ASAH1, ARHGEF6, ZNF335, ZFAT, TRAF3IP2, HBA1, TXNRD3, MAST3, DERPC, OGFRL1, SERINC5, DPYSL2, LRP6, LACC1, FAM171A1, MAP2, GPCPD1, CCDC150, UQCC2, SNX29, NFE2L2, LAPTM4A, DENND6A, PRR5,
RNF139, ADCK5, MSRB2, GALNT4, PRKAG1, TMEM186, CBLC, SOWAHC, KNDC1, STX6, SYNPO, HM13, TIMP3, MBTD1, FAM199X, ADAP1, FAM219A, ADAMTS7, ZNF557, POLH, FUNDC1, UHMK1, MTRF1L, H6PD, SP140L,
TMEM115, PSMG2, SRD5A3, CDK18, NFKBIL1, CUX1, CGRRF1, MAP4K4, HINFP, PAQR4, ZFHX3, PLK2, ZNF483, COL14A1, MARS2, PLA2G12A, PLXNA1, PXN, CASP4, CRBN, TMEM67, TMEM161B, HECW1, EPB41L5, RARG

Link: https://pubchem.ncbi.nlm.nih.gov/compound/16727102
